Organism: Homo sapiens
Source: Enrichr library LINCS L1000 Chem Pert Consensus Sigs
Set type: genes differentially expressed after treatment with a drug or compound
Resource: https://maayanlab.cloud/sigcom-lincs/#/Download

Up-regulated or higher (246):
ACP6, ACSL5, ACTC1, ADAMDEC1, ADAMTS1, ADCY2, AIM2, AKAP7, AKR1C3, ALOX5AP, AMACR, AMIGO2, APOD, AQP3, ATP11B, ATP5MC1, ATP6V0E2, ATP8A1, AUTS2, BAG2, C1QB, C1QTNF3, CADM1, CALML3, CALML5,
CAPN3, CCDC86, CCL19, CCL4, CCL5, CCNB1, CCR5, CD2, CD38, CD58, CD8A, CD8B, CD96, CDC20, CDC42EP4, CDKN3, CENPE, CHPT1, CHRNA1, CLIC3, CNPY3, CNTNAP2, COL1A2, COL4A5, CRYAB,
CSRP2, CST1, CST4, CST7, CTSW, CXCL10, CXCL11, CXCL13, CXCL14, CXCL9, DBI, DNTTIP2, DSP, DST, DUSP2, EFHD1, EFR3A, EGR2, EGR3, EIF1AY, EML3, EPS8L2, ERMP1, EZH2, FAM3C,
FASN, FASTKD5, FGFR3, FXYD3, GALNT3, GBP1, GBP2, GFAP, GJA1, GLA, GNLY, GOLGA8A, GPR171, GRIA2, GSDMB, GZMA, GZMB, GZMH, GZMK, HDDC2, HGD, HLA-DMA, HLA-DMB, HLA-DOB, HLA-DQB1,
HMG20B, HOPX, HOXC6, HPGD, IDH3B, IDO1, IFI44L, IFIT2, IFNG, IL2RB, IL2RG, ITK, ITM2A, ITPA, KANK1, KLF13, KLHL21, KLRK1, KPNA2, KRT14, KRT6A, LAG3, LAIR2, LAMP5, LGALS8,
LGR5, LIF, LRRN3, LUC7L3, MAMLD1, MAP7, MCCC2, MED24, MGP, MICU2, MKNK1, MPC2, MPZL2, MSL1, MTA1, MUC5B, MYH11, MYRF, NCALD, NDRG1, NDUFB2, NEDD9, NES, NFATC3, NHERF1,
NNT, NRCAM, NTS, NUSAP1, OAS2, OPN3, PAGE4, PAX6, PCLAF, PCNA, PDE4D, PDE8B, PEBP1, PERP, PGGHG, PILRB, PIP, PLAAT3, PLPP1, PLS3, POLR1D, PRC1, PRF1, PRUNE1, PTGDS,
PTPRD, PTTG1, PWP1, RASA1, RBCK1, RCAN2, RERE, RFX5, RGL2, RGS2, RHOH, RPL10, S100A6, S100A9, SCRG1, SELENOP, SF3B4, SFN, SIRPG, SLAMF1, SLAMF7, SLC11A2, SLC25A13, SLC27A2, SLC29A1,
SLC2A1, SLC46A3, SLC5A6, SLCO4A1, SLIRP, SMAD3, SMYD2, SMYD3, SNAP25, SNRNP70, SNX11, SOD3, SPARCL1, SPINK2, SPRED2, SPRY2, SRC, STAP1, STAT4, SYNJ2, TACSTD2, TARBP1, TIMM17B, TIMM9, TJP2,
TLK2, TM4SF20, TM4SF4, TMEM14A, TNC, TPD52L1, TSKU, TUBB6, TXNDC9, UBE3C, UCK2, UCKL1, UGT8, USH1C, VEGFA, VPS28, VSNL1, XAF1, XCL1, ZEB2, ZNF586

Down-regulated or lower (244):
ACKR3, ACTR2, ADD3, ADGRL4, ADIRF, AGPS, AHNAK2, AHR, AKAP12, ALB, ALDH1A3, ALOX5, ANGPTL2, ANPEP, ANXA10, ANXA11, AP1S2, AREG, ARG2, ARHGAP29, ARL6IP1, ARMCX1, ARMCX2, ASCL1, ATP2A3,
ATP6V0B, ATP6V1C1, AZIN1, BEX1, BEX4, BID, BIK, BRD3OS, CA2, CALCA, CCL20, CD52, CDC42, CDH1, CDKN1A, CDV3, CEACAM5, CEACAM6, CHMP4A, CHST15, CIRBP, CLEC11A, CLIC4, CMTM6, CNIH3,
COQ8A, COTL1, CPT1A, CRABP2, CRISPLD2, CSGALNACT2, CSRP1, CXCL12, CYP1B1, DBN1, DCLK1, DDIT4, DKK3, DNAJA3, DNAJB4, DRC8, DYRK3, E2F3, ECHDC3, EIF5, EIF5A, ENOPH1, EPCAM, EREG, FADS1,
FAM114A1, FAM13A, FAM171A1, FBXO11, FHL1, FKBP1B, FTO, FZD6, GALNT6, GAPDH, GDF15, GNAQ, GNG11, GOLM1, GOLT1B, GREM1, GSTM3, GTPBP8, HAMP, HECA, HERPUD1, HIPK1, HMGN1, HPSE, HSPA13,
HSPA1A, HSPA4, ICAM2, ID1, ID3, IFI16, IFI30, IFT57, IGF1R, IGFBP5, INHBE, INPP5A, INSR, IQCK, ISL1, ISYNA1, ITSN1, JOSD1, KCNF1, KCTD12, KDELR3, KLF2, LAPTM4A, LMO2, LOX,
LPL, LRRC49, LTBP1, LYL1, MAFB, MARF1, MGLL, MICB, MID1IP1, MLF1, MMD, MMP3, MN1, MPO, MSMO1, MSN, MT1E, MUC4, MUC5AC, MXI1, MYH10, NACC2, NCAM1, NCF2, NID1,
NLGN4X, NOLC1, NPTX2, NT5E, NUP93, OAZ1, OLFM1, OLFM4, OSBPL11, PAFAH1B3, PAK2, PAQR3, PBX3, PDE2A, PDIA3, PDZD8, PIK3CD, PLAC8, PNMA1, POU2AF1, PPOX, PPP1R3C, PRDX2, PRKACB, PRKAR2B,
PRPF40A, PRR7, PSAP, PSCA, PSPH, PTEN, PTX3, RAB31, RAD23B, RAP1B, RARRES2, RBP1, RET, ROBO1, RPS6KA2, RTN2, RUNX1T1, S100P, SARAF, SCD, SCG2, SCG5, SCNN1A, SDC4, SERP1,
SET, SGCE, SKAP2, SLC2A10, SLC31A1, SLC35E3, SLC7A11, SLIT2, SRGN, SRPX, STEAP3, STK38, STOM, STXBP2, SULT1A1, SYBU, TBC1D9, TFPI, TFPI2, TGFA, THBS1, TMEM123, TMEM255A, TMEM45A, TMT1A,
TNNT1, TOP1, TPPP3, TPST1, TREM1, TRMT1L, TSPYL5, TUBA1A, U2AF1, UBE2B, UBE2E3, VAT1, VCAN, VPS35, WBP1L, WIPI1, YWHAZ, ZNF165, ZNF623

Gene list: ST-4028268
